# Hydroxyurea-59 mg/kg in Saline-Rat-Bone marrow-0.25d

Organism: Rattus norvegicus
Source: Enrichr library DrugMatrix
Set type: genes differentially expressed in rat or human cells and tissues after a compound
Resource: https://ntp.niehs.nih.gov/drugmatrix/

Up-regulated or higher (322):
Serpina3m Dapk1 Stmp1 Apoa1 Gadd45gip1 Tmcc2 Ncaph2 Dnajc8 Cnn2 Cln6 Lyl1 Tmem222 Immt Rai14 Usp21 Dpf1 Pdrg1 LOC120102456 Psmc4 Eif3h Lsp1 Sap18 Smco4 Cd320 Anapc15
Tpcn1 Eif4ebp1 Cstb Map4k3 Slc14a1 Snw1 Rrp7a Terf2ip Rbm17 Cited4 Ypel3 Serf2 Nucks1 Coa5 Commd8 Taldo1 Oas1k Vps51 Tagln2 Psma4 Mrps12 Pik3cd Rpl35a Etfb Ubqln1
Kcna2 Mybl2 Vim Adgre5 Jkamp Lamp1 Cdkn3 Cd74 Rpia Bola1 Slurp1 Galnt2 Ccna2 Ythdf1 Kat2b Cmtr1 Atp5f1c Atp1a3 Manf Or1e35b Ghdc Wbp2 Lrg1 Creg1 Dusp5
Sit1 Orm1 Ccng1 Ampd2 Iqgap3 Calm3 Mcm4 Dpm2 S100a4 Tprg1l Arl5c Itgb1bp1 Rnf10 Etf1 Arid2 Hbs1l Laptm5 Rps20 Ttc1 Klhl22 Hmox1 Pip4k2a Rraga Bnip3l Ndufb8
Qki Slc6a18 Fcna Rps17 Ptpa Foxn3 Mrps5 Dhrs1 Msrb1 Rassf5 Ndufs7 Zfp469 Vamp2 Exoc3l4 Grn Rgr Pom121 Hspa5 Eif3g Capg Mrps11 Ubqln4 Maml3 Ethe1 Carhsp1
C1qa Dennd4b Mgat3 Fbl Fem1b Acyp1 Zranb3 Gss Cnp Ikzf5 Cish Btf3 Cdr2 Lcn2 Lgals1 Tacc3 Ppa1 Asic3 Hal Dpp7 Clybl Anapc5 Cbx5 Lamtor2 Arhgdib
Gpnmb Rhog Amfr Ssr2 Ifrd2 Ca2 Mvd Fam89b Fmnl1 Dlgap5 Stx1b Rapsn Farsb Prf1 Katnbl1 Ucp2 Alox15 Tmem134 Anp32a Khk Memo1 Uqcrh Padi3 Pklr Acadvl
Adra1b Eva1b Efnb3 Gda Mmp9 Tsc22d4 Slc25a33 Hspa8 Prelid1 Septin9 Cops9 Ran Wbp1l Srsf3 Kmt5a Tmem158 Srrm2 Fbxo9 Atp5mc1 Plac8 Polr2i Thpol1 Atp5f1d Ube2z Cdkn1b
Mdh2 Gsta2 Fuca1 Rab4b Phospho1 Fcmr Gpsm3 Pld2 Prg2 Nap1l4 Rps3a Ccl6 Psma6 Sub1 Psmd4 Nap1l1 Mki67 Dnajc9 Dnase1l3 Pfkl Itgb2 Akr1a1 Rps6 Ptgds Dohh
Rpl32 Tnpo3 Anxa1 Rps10 Gbe1 Cisd1 Trim28 Lcp1 Psmb9 Limd2 Lgals3 Mier1 Prpsap2 Nxt1 Cndp1 Mrps35 Snrpb Hprt1 Cdca8 Ewsr1 Mrpl45 Gtpbp2 Fmnl3 Mrpl16 Cyp1a1
Puf60 Cuta Atg101 Alad Ndufb11 Adprs Gpsm2 Pglyrp1 Supt16h Wdr1 Sdhb Chst12 Rps11 H2az2 Tnip1 Tollip Rrm1 Pbx3 Psme2 Use1 Nisch Zbtb7a Isca1 Setd1a Ndufa5
Ccni Utp3 Clk3 Rps15 Rexo2 Psmb4 Smcp Prdx2 Mpp1 Dhrs11 Deaf1 Urod Psmc2 Vsir Abcf2 Cotl1 Mdc1 Mmp14 Cox19 Cib1 Uba2 Cad Sf3a1 Cdc42ep3 Cmtm7
Trir Ube2l6 Btg2 Ttc9c Mrpl43 Shisa5 Cd37 Blk Urah Spc24 Cyp2c22 Grk2 Gypc Cxhxorf38 Smox Acta2 Ssb Eef1b2 Lrba Shmt2 Otud3 Tyrobp

Down-regulated or lower (278):
Abcb6, Acp5, Actl6a, Adam15, Adora3, Ahcy, Akap17a, Akt1, Akt2, Alas2, Als2cl, Ankrd10, Ankrd13c, Anp32e, Arf4, Arhgef3, Arpc1b, Asxl1, Atosb, Atp1b3, Atp5mc3, Atp5pb, B3GNT1, Baat, Babam2,
Banf1, Bcap31, Bpgm, Brd7, Bzw1, C17h6orf62-ps1, C20h6orf136, Canx, Capn15, Cavin2, Cbln2, Ccr5, Cd36, Cd48, Cd53, Cdc25b, Cdh1, Cdkn2c, Cfap141, Chst10, Churc1, Ckap5, Clcn1, Clk4, Cltc,
Cnot9, Cnpy3, Col10a1, Col1a1, Col6a3, Col9a2, Copa, Copb2, Cops4, Cox7b, Csrp1, Ctbp1, Ctcf, Ctla2a, Cxcl12, Cyb561a3, Cycs, Ddx27, Dek, Dnmt1, Dstn, Dusp7, Eef1g, Eif4a1, Eif4e2,
F5, Faap24, Fam111a, Fastkd2, Fbxw5, Fcgrt, Fech, Fermt3, Fgl2, Fhl1, Fth1, Furin, Gadd45a, Gars1, Gdi2, Git2, Glod5, Glul, Gnb1, Golga7, Gp5, Gpc1, Gpx3, Gripap1, Habp4,
Hand1, Hck, Hectd1, Hemgn, HIAT1, Hk1, Hmga2, Hmgb1, Hmgn3, Hnrnpa1, Hnrnpf, Hnrnpk, Hnrnpm, Hopx, Hp, Hrg, Hsbp1, Ibsp, Igfbp5, Il16, Inhbe, Irf9, Itpa, Ivns1abp, Jchain,
Kansl1l, Kcnn4, Kdelr2, Kel, Pnp, Lbr, Lig1, Lig4, LOC685548, Lyz2, Mag, Map2k5, Map3k12, Marcks, Mbtps1, Mgst1, Minpp1, Mknk1, Mkrn1, Mmp2, Mob1a, Msl2, Mta2, Mtarc2, Mtpn,
Myh9, Myo9b, Nedd4, Nedd8, Cbfb, Nin, Nlgn2, Npm1, Nptxr, Npy, Nup210, Nup93, Osbpl9, P2rx1, P4hb, Pabir1, Papss1, Pcna, Pcolce, Pcyt1a, Pdlim1, Pecr, Pgap6, Pgk1, Phb2,
Pilrb2l2, Pla1a, Pole, Popdc2, Ppif, Ppil3, Ppp1cb, Ppp1cc, Ppp2r1b, Ppp4r3a, Prc1, Prim1, Prph, Prps1, Psmb7, Ptpn11, Ptpn6, Ptprc, Rack1, Rasa3, Rb1, Rbbp7, Rbis, Rbm10, Rbm39,
Rbm8a, Rbpms2, Rheb, Rpl10a, Rpl12, Rpl23, Rpl6, Rps8, Rpsa, RT1-Da, S100a9, Scn4a, Sdcbp, Selenbp1, Selenof, Selenop, Selp, Septin5, Sert1, Sgta, Skap2, Slc16a1, Slc25a3, Slc30a9, Slc7a9,
Sltm, Sms, Sparc, Spcs3, Spp1, Src, Srgn, Srsf11, Stard7, Stradb, Syk, Sypl1, Syvn1, Tacr1, Tbc1d23, Tbce, Tcp1, Tcp11l2, Thada, Tk1, Tln1, Tmed2, Tmed9, Tmem256, Tmem50a,
Tmpo, Tnc, Tpm4, Tpt1, Trak2, Tram1, Trappc2, Tspan3, Ttyh3, Tuba1b, Tubb4b, Tusc3, Ube2b, Ube2j2, Uhrf2, Uso1, Usp33, Vdac2, Vdac3, Vps25, Wipf1, Xpo7, Ypel4, Ywhah, Zc4h2,
Zfand6, Zfp36l2, Zfp414
